Gene set: GSE149468 Fasting-12Hrs Mm InterscapBAT
Species: Homo sapiens
Database: Enrichr library Diabetes Perturbations GEO 2022
Study: GSE149468
Set type: genes differentially expressed in disease samples or models against controls
Resource: https://appyters.maayanlab.cloud/#/Gene_Expression_T2D_Signatures

Up-regulated or higher (185):
PCDHGA10, SUSD5, PCDHB13, F2RL2, MAFF, ADCY10, PGPEP1L, RYR3, POU2AF1, JAKMIP3, SEMA3D, SKA3, ZFYVE28, CBFA2T3, SORL1, E2F2, CYP26B1, PCDHGB5, SLFN5, KLRG2, MYH2, GCOM1, HK2, PEX5L, KIT,
PAK6, CCDC74A, TMPRSS11D, AJAP1, LY6D, FOSB, PCDHGA11, LRCH2, RGS16, CR2, TRIM52, BSN, GUCA1A, DRP2, RAPGEF5, PCDHGB1, CEND1, FOXRED2, ADPRHL1, ACLY, HCN1, DMRTA1, THSD4, ALDH1A2, DUSP8,
SLC29A4, ZBED6, ATP6V1G3, CC2D2B, VASH1, FAM186A, NAV3, PIWIL4, MYOCD, LRFN4, ACTL9, DKK1, MID1, TBC1D21, KIF9, MYCN, CIT, CYP4X1, SPRY3, KLF12, LAMA3, KLF7, DHRS9, PCDHB5, LUZP2,
SLC38A11, MUC3A, NR1I3, NLRP5, GRIN3A, CEP85L, SYCE1, RAB39B, PTK6, PTCH2, FER1L6, DIXDC1, CYP1A1, IFITM10, CLSPN, HCN4, PHACTR3, PCDHGB4, CRB2, SHROOM1, DSCC1, KCNB1, FGF21, SLC23A1, CACNB2,
ESRRB, PKIB, SOSTDC1, PCDHGA6, LRRN3, ATRIP, NPAS1, ATP7A, SC5D, SNED1, ADAMTS12, GPR21, HEPHL1, PLCB2, ICA1L, TMEM229A, RIMS4, ATP4B, KBTBD6, ZGLP1, RSPO4, DCHS1, ARHGAP5, PTPRZ1, SLC10A1,
FFAR1, SLC2A5, PHLDB3, MNS1, RNF32, GPR135, GBX1, SLC41A2, AIM2, ACOT11, SHISA8, PCDHGB6, MMP16, UNC5CL, SOX8, LRRC71, MLPH, UBE2QL1, PILRA, ZDHHC19, MMP25, ASTN1, DGKB, ELOVL3, SCN8A,
EML6, LHCGR, ARHGEF37, BEND6, KIF14, ZFPM2, PCLO, ODF4, EGR2, NHS, TRIM15, NKAIN2, CCDC24, GPR3, FBXL7, VDR, RBM46, CHSY3, GJB1, HSD17B7, CHAD, ZBTB9, KIF22, SHCBP1L, HMCN1,
KCNQ3, HAVCR2, TMEM190, ASXL3, ORAI2, SQLE, PTPRB, CDH20, ASPHD1, RSPH4A
